Organism: Mus musculus
Source: Enrichr library Gene Perturbations from GEO
Set type: genes differentially expressed after knockdown, knockout, mutation or overexpression of the named gene
Resource: http://www.ncbi.nlm.nih.gov/geo/

Up-regulated or higher (263):
1810008I18Rik, A430005L14Rik, Aacs, Abcg5, Acox2, Adh1, Adh5, Adk, Ahsg, Alb, Aldh2, Aldob, Alyref, Angptl8, Ap1s1, Apoa5, Apoc2, Apoc4, Apoe, Apof, Apol9b, Por, Arg1, Arpc1b, Asgr2,
Asl, Ass1, Tat, Atp1a1, Atp5f1a, Atp5f1c, Atp5mc1, Atp5mc3, Atp5mk, Avpi1, Bcl6, Bhmt, Bkgd, Bloc1s1, Bola3, Brd2, Bst2, C1qbp, C2, C3, Cd5l, Cd81, Cebpb, Ces1c, Ces1e,
Ces3b, Cfb, Cox6c, Coxfa4, Scp2, Cth, Ctsl, Cyp2a4, Cyp2a5, Dbi, Ddt, Derl2, Dhrs7, Dusp1, Dusp6, Ece1, Edf1, Elovl5, Elovl6, Etfa, Etnk2, Etnppl, F11r, F2, Fabp1,
Fam25a, Fam47e, Fasn, Fau, Fgb, Fgl1, Fh1, Ftcd, Fth1, Ftl1, Ftl2-ps, G6pc1, Gadd45g, Gamt, Gapdh, Gbe1, Gchfr, Glrx, Glrx5, Gls2, Gm10653, Gm13777, Gm5069, Gm6498, Gm6607,
Gnmt, Got1, Gpi1, Gpt2, Gsta1, Gsta3, Gstm1, Gstm2, Gstp1, Gstt3, H2-D1, H2-K1, H2-K2, H2-M2, H2-Q10, H2-Q2, H2-Q4, H2-Q7, H2-T23, H2-T27, H2ac1, H2ac20, H2aj, H2az2, H3c14,
H3c4, H3f3b, Hamp2, Hebp1, Hmgn2, Hnrnpf, Hnrnpk, Hnrnpm, Hpx, Hs6st1, Hsp90aa1, Hspa8, Ifitm3, Igfbp7, Igtp, Iigp1, Inhca, Inmt, Kdelr2, Khk, Kng1, Krt18, Krt8, Ldlr, Lman1,
Lrrc58, Lsr, Lypla2, Man2a1, Gckr, Mat1a, Mbl2, Mdh1, Mdh2, Mfsd2a, Mid1ip1, Midn, Mif, Morf4l1, Mpc2, Mrfap1, Msrb1, Mup3, Myh9, Nat8f1, Ndufa13, Ndufa8, Ndufa9, Ndufb10, Ndufb8,
Ndufb9, Nme2, Nnmt, Nudt19, Oaf, Pah, Paox, Park7, Pcbd1, Pdcd6, Pdxk, Pgk1, Phyh, Plg, Pmvk, Rbp4, Polr2l, Prodh, Psmb10, Psmb6, Ptprz1, Pygl, Rab5c, Rarres2, Rpl12,
Rpl36al, Rpl41, Rpl7a, Rplp1, Rplp2, Rps11, Rps12, Rps14, Rps18, Rps2, Rps27a, Rps29, Rps3, Rps4x, Rsrp1, Saa1, Saa2, Scd1, Sec61b, Selenbp1, Selenop, Sephs2, Serf2, Serpina1b, Serpinf2,
Shroom1, Slc25a11, Mup1, Slc25a39, Slc25a5, Slc26a1, Slc35d2, Slc37a4, Slc39a4, Slc4a7, Slc6a9, Slco2b1, Smdt1, Sod1, Sod2, Spr, Sqstm1, Srebf1, Srrm2, Stard10, Thrsp, Tkfc, Tmem205, Tmem37, Tpmt,
Tpt1, Tsc22d3, Tspan31, Tspan4, Ttc39c, Tuba1c, Txnrd1, Ugt1a6b, Uox, Uroc1, Vapb, Vdac1, Wfdc21

Down-regulated or lower (337):
Aadat, Cyp27a1, Vnn1, Klf2, Ebp, Dhrs4, Hsd3b4, Mcm10, Casp6, Abcc3, Bbox1, Slc35e3, Ephx2, Aldh9a1, Rdh7, Hsd17b4, Aldh1a1, Aldh6a1, Pex11a, Pim3, Fga, Ahcy, Aldh3a2, Rps23, Creld2,
Akr1c12, Gps1, Slco1b2, Hspd1, Cbs, Nat8, Txn1, Gclc, Eci3, Rpl5, Pnpo, Cyp2c23, Col18a1, Acadm, Phlda1, Vkorc1, Cd164, Ugt2b38, Prdx1, Ces2a, Rpl18a, Slc27a5, Ces1d, Keg1, Hsd17b6,
Cyp3a41a, Pabpc1, Tnfaip8l1, Ak3, Slc25a13, P4hb, Acsl5, Aadac, Akr1c20, Phyhd1, Glo1, Rpl22l1, Cyp3a25, Uqcrc2, Sgk2, Ccs, Slc40a1, Pgam1, Igfbp1, Cyp7b1, Bnip3, Itm2b, Tmbim6, Ehhadh, Rps9,
Abcb4, Cyp2d12, Dbp, Nr2f6, Cyp2d26, Ndufa10, Mup5, Hp, Idi1, Slc38a3, Hmgcs2, Slc38a4, C1s1, Klkb1, C4b, Itih1, Chchd10, Pipox, Elovl3, Kyat3, Mbl1, Lonp1, Rps3a1, Ppp2r2d, Pon1,
Tgoln1, Pecr, Rpl15, Hspa5, Cluh, Igfbp2, Pcx, Rpl7, Eif3h, Cyp4a12a, Itih3, Rpl10, Cyp2a22, Aass, Acaa1b, Clu, Gjb2, Grhpr, Copz1, Csad, Hspa9, Sec61g, Plpp3, Slc6a13, Map1lc3b,
Sar1b, Sord, Otc, Grcc10, Cfhr1, Ephx1, Ddah1, Cct5, Ca3, Cyp4a10, Abcg2, Ndufv1, Abcb11, Mug2, Mup8, Agt, Cyp2d22, Lamp2, Cp, Swi5, Cyp2d10, Serpina1d, Dcn, Hmgcs1, Hint1,
Gc, Crot, Trf, Apon, Apoa1, Serpina1c, Creb3l3, Ugt2b35, Acot1, Dcaf11, Apoa2, Rpl27, Hmgcl, Cyp2a12, Lonp2, Sult2a8, Msmo1, Ces2e, Acox1, Acaa2, Arsa, Fgg, C8a, Plin2, Eif4ebp2,
Rps26, Akr1c19, Itih2, Sirt3, Spp2, Sec14l2, Cyb5b, Rpl26, Slc39a7, Hba-a2, Epb41l4b, Nr1h4, Ces1f, Rpl28, Lims2, Pigr, Hpn, Ubb, Cyp4v3, Acaa1a, Ctsh, F11, Cmbl, Cryz, Lars2,
Scap, Mcts1, Mug1, Tmem19, Ndrg2, Selenbp2, Cyp4a14, Cyp2f2, Sec14l4, Ifi27, Cyp2e1, Glul, Scarb1, Eef1b2, Akr1c6, Serping1, Amy1, Hrg, Mrps2, Saa4, Rps27, Fabp2, Cfi, Suox, Cyp4a12b,
Fbxo31, Gabarapl1, Cyc1, Cyp2d9, Rpl36a, Amacr, Acbd4, Itih4, BC089597, Slc16a2, Gpx1, Rida, Reep6, Agmat, Rcl1, H6pd, Cyp2c40, Aox3, Ech1, Alas1, C4bp, Angptl4, Acat3, Lamp1, Hamp,
Tm7sf2, Ldha, Adh4, Mup4, Slc22a1, Acsl1, Eci1, Echdc2, Hsd3b7, Gpld1, Mthfd1, AY036118, Got2, Aqp8, Comt, Anpep, Abca8a, Mrpl53, Serpinc1, Gcdh, Pttg1ip, Ugt3a1, Hsd3b5, Entpd5, Rarres1,
Retsat, Agxt, Glud1, Gsto1, Akr1c14, Serpinf1, Cyp3a16, Tfr2, Rps28, Pzp2, Tmprss6, Afm, Sdha, Eif3c, Ubc, Serinc3, Ugt3a2, Serpina3k, Cox7a2, Gne, Tdo2, Serpina3j, Rn18s, Hsd11b1, Apoc1,
Hal, Hc, Ugt2b37, Cpt2, Acot12, Eif3g, Cyp1a2, Aldh1a7, Bckdha, Depp1, Mmut, Aco2, Eci2, Acadvl, Rps17, Itgb5, Paqr7, mt-Nd4l, Itk, Slc22a30, Hsd17b10, Ndufb3, Apoc3, Ndufa1, Sem1,
Rps16, C6, Errfi1, Prxl2a, Hpd, C78339, Vtn, Mup6, Dhcr24, Akr1a1, Trp53inp2, Eef2

Set: Sirt1 KO mouse GSE14921 sample 322
Study: GSE14921
